PF-06260933_A-172
Homo sapiens, Harmonizome dataset Tahoe Therapeutics Tahoe 100M Perturbation Atlas

PF-06260933 perturbation in A-172 cell line (Tahoe Therapeutics)

Set type: drug perturbation
Association: gene-drug perturbation associations by differential expression of gene following drug perturbation
Measurement: gene expression by RNA-seq

Increased expression (100):
SPARC KCNMA1 FBN1 FNDC3B DCBLD2 ABCA1 SOD2 LOXL2 ATP13A3 GPC6 DLG1 P4HA1 FLNB COL1A2 PSD3 DPYSL3 SBF2 STC1 KLF7 OGA CD44 NHS C1D OPTN GLS2
ELL2 ESYT2 MT2A CYLD NDRG1 TNFRSF10B BNIP3L RNF145 ERO1A SETD5 GOLGA4 POLR2A C1GALT1 ARL15 AKT3 VEGFA UBC ARRDC3 SQSTM1 WDFY1 FTH1 ITGB1 ADAM17 TNIP1 EGLN1
CD109 RNMT HELZ RTN4 SERPINE1 YWHAQ RHOBTB3 UAP1 NAV2 LUC7L3 YEATS2 GULP1 PRKD3 SLC22A23 ZNF292 KIAA1217 IQGAP1 RUNX1 TMOD1 KMT2E RICTOR DCAF6 SSBP2 ATXN1 UGCG
RNF19A NGLY1 SMG1 NAMPT UBA6 MLLT10 PPFIBP1 MBNL2 PLOD2 B2M RNF24 FNIP1 ZEB2 SKIC3 CLU VPS13C EPAS1 FMNL2 WTAP EIF1 KIFAP3 HIVEP2 MAP3K2 CD46 ANK2

Decreased expression (100):
CDH13, VIM, ADAMTS6, HSPA5, AHNAK, KCNQ5, IGFBP3, COL5A1, ABI3BP, FN1, PODXL, CACNA2D3, TMSB10, MAP1B, SLC39A11, HSP90B1, SUCNR1, CANX, S100A10, NAV1, SAMD9, PLAT, MACF1, RIGI, ZC3HAV1,
EFNA5, FSTL1, S100A6, PRSS23, FLT1, DGKG, EGFR, LMNA, ASPH, CCND1, CYTH3, RPS6KA2, PBX3, CUX1, CALR, IFIT3, SLC38A1, SORBS2, AHNAK2, TPM4, TMSB4X, ABL2, PLXNA2, LRRC17, THBS2,
IFIT2, DIRAS3, MAP4K4, CSTB, CAVIN1, ALCAM, IL7R, CDC42EP3, FRMD4A, DKK3, SIPA1L3, SEMA5A, SPDL1, HS3ST3A1, RABGEF1, LAMC1, HNRNPA2B1, CENPF, KRT81, RSAD2, BRIP1, SP100, FMN2, ITGA3, ADARB1,
RASAL2, TNS3, TUBB4B, AKAP12, ANKRD11, INTS6, PCDH7, BMPR2, LOX, TPM1, SDCCAG8, MAPKAP1, S100A4, TPT1, CD59, ENO1, SMC4, KIAA1549L, ZNF217, SASH1, TAGLN2, OASL, PTPN14, C12orf75, ACTG1
